# KDM3A

Organism: Homo sapiens
Source: Harmonizome dataset CM4AI KOLF21J CRISPRi Gene Perturbation Atlas
Set type: gene perturbation
Association: gene-gene perturbation associations by differential expression of gene A following perturbation of gene B
Measurement: gene expression by RNA-seq

lysine (K)-specific demethylase 3A. This gene encodes a zinc finger protein that contains a jumonji domain and may play a role in hormone-dependent transcriptional activation. Alternative splicing results in multiple transcript variants. [provided by RefSeq, Apr 2009] (NCBI Entrez Gene Database, 55818)

Increased expression (248):
RNF113B, TARM1, SPACA1, TNFSF9, PRR29, CHRNA10, PNLDC1, NR4A3, OR10AG1, PGA5, OR4D9, CLEC14A, NEUROG3, SOWAHB, PRR4, CRYGA, GRIN2C, MPL, CCR3, CDSN, DDX53, HRG, SPDYE2B, SPNS3, SDR16C5,
ATP6V0D2, CIB4, PRAP1, CLEC6A, CLCA4, BANF2, CDCP2, LRRN4CL, LRRC73, METTL8, R3HDML, DBH, GHRH, ROPN1, ZC3H11B, IL16, AQP10, PCDHA8, MAGEA3, DNASE1L2, EPPIN, OSGIN1, TNFSF15, RASSF10, PEAR1,
OR2AG1, BTK, NXPE1, PPBP, PRB2, GRHL3, TNFRSF13B, SLC6A7, CHRND, CHRNG, SERPINA11, PCDHB10, CCL5, OLAH, CXCL2, MYZAP, NOTUM, TNFRSF9, PCDH8, OR2AJ1, LCN12, KCNE1, GFI1, CYP3A4, GPR26,
SLC22A13, BMP8B, OLIG1, LILRB5, BATF, FABP4, LIX1, SSTR5, MIP, SEC14L3, ADAT3, ANKRD53, AGAP2, SPHKAP, DIPK2B, CRHBP, DLX2, PRSS33, SPEF1, SLCO2B1, HELT, LORICRIN, C20orf144, CCN5, ZNF596,
KLK4, SPATA9, HK3, SDS, WDR97, DUSP29, BCL2A1, ZC3H11C, SMPD3, DRC1, GOLGA8J, GOLGA8N, GOLGA8T, GCNT3, MGP, REELD1, TERB1, BCL2L15, RGS4, MOS, CATSPERZ, SPEM2, GARIN6, H3C3, TEKTL1,
ISLR, VTCN1, TREX2, KRT15, OR51M1, XKRX, NACA2, CCL27, MYPN, TCEA3, BARHL2, OR8G5, FUT3, TECRL, CARD9, ACKR2, SUN3, ALOX5AP, GATA2, ZNF679, PKD2L1, LCT, CD300LF, UNC93A, KCNF1,
TAF7L, ENTPD8, ALDOB, EIF2S3B, MUC17, TAT, KLHL41, LAIR2, HCRT, TBPL2, CST4, FAM163A, KLHL1, DNAJC3, SPATA32, RNASEL, COL11A2, CDH26, CYP27B1, KLHDC8A, RBM10, SMIM41, PARK7, GPR22, AKAP19,
UBE2D3, RADX, CCDC171, FANCM, SMARCC1, POM121L2, ZNF524, SERINC2, USP36, MUS81, ADM2, WWC2, UBAC1, TRIM5, PHF7, CCNH, SNX22, TNFRSF11A, ELAVL1, PLEKHA1, MMAA, YDJC, SYCP2L, NLRP7, CXCL1,
SNAI2, TTPA, H2AC12, FBXL20, NOTCH2NLA, SGTA, FANCA, EYA2, NOC3L, STXBP2, XAB2, DNAJA1, IRX2, L2HGDH, ISL1, PCDH19, VAMP8, RASL10A, C4orf36, BCL6B, VPS33B, CLUL1, PNMA8C, ACOT1, ADAM12,
FNIP1, TSPEAR, TMEM170A, RPL21, UXT, TENT5A, HMGCR, GAP43, TRIOBP, MLXIP, ECRG4, SGO2, PTPRZ1, KLF13, PTPN11, DNAJC28, TRIP11, WNK1, ARHGAP10, KDM5C, TMEM81, PTGES3L, SORL1

Decreased expression (138):
- BTBD19 (BTB domain containing 19)
- ABCG5 (ATP binding cassette subfamily G member 5)
- RGL4 (ral guanine nucleotide dissociation stimulator like 4)
- ROBO2 (roundabout guidance receptor 2)
- PCDHB6 (protocadherin beta 6)
- ADGRE5 (adhesion G protein-coupled receptor E5)
- ST14 (ST14 transmembrane serine protease matriptase)
- PRAM1 (PML-RARA regulated adaptor molecule 1)
- DNAH12 (dynein axonemal heavy chain 12)
- ZACN (zinc activated ion channel)
- TDRD1 (tudor domain containing 1)
- EPN3 (epsin 3)
- ACADL (acyl-CoA dehydrogenase long chain)
- ICAM4 (intercellular adhesion molecule 4 (Landsteiner-Wiener blood group))
- CCDC87 (coiled-coil domain containing 87)
- GATB (glutamyl-tRNA amidotransferase subunit B)
- IL18R1 (interleukin 18 receptor 1)
- BHMT2 (betaine--homocysteine S-methyltransferase 2)
- CYP3A43 (cytochrome P450 family 3 subfamily A member 43)
- SHISA7 (shisa family member 7)
- HTR4 (5-hydroxytryptamine receptor 4)
- C6orf163 (chromosome 6 open reading frame 163)
- KCND1 (potassium voltage-gated channel subfamily D member 1)
- MAMDC4 (MAM domain containing 4)
- NRIP2 (nuclear receptor interacting protein 2)
- VWA3A (von Willebrand factor A domain containing 3A)
- PROZ (protein Z, vitamin K dependent plasma glycoprotein)
- FAM110D (family with sequence similarity 110 member D)
- NSG2 (neuronal vesicle trafficking associated 2)
- UTS2R (urotensin 2 receptor)
- MINAR2 (membrane integral NOTCH2 associated receptor 2)
- C17orf113 (chromosome 17 open reading frame 113)
- TMEM179 (transmembrane protein 179)
- MUC20 (mucin 20, cell surface associated)
- CDK3 (cyclin dependent kinase 3)
- SPDYE17 (speedy/RINGO cell cycle regulator family member E17)
- C11orf96 (chromosome 11 open reading frame 96)
- CD53 (CD53 molecule)
- FASTKD2 (FASTK mitochondrial RNA regulator 2)
- NAP1L1 (nucleosome assembly protein 1 like 1)
- SCX (scleraxis bHLH transcription factor)
- TUBA8 (tubulin alpha 8)
- COG5 (component of oligomeric golgi complex 5)
- LENG9 (leukocyte receptor cluster member 9)
- PPP1R36 (protein phosphatase 1 regulatory subunit 36)
- CFAP418 (cilia and flagella associated protein 418)
- SHOC2 (SHOC2 leucine rich repeat scaffold protein)
- BMPR2 (bone morphogenetic protein receptor type 2)
- TULP3 (TUB like protein 3)
- NAPRT (nicotinate phosphoribosyltransferase)
- SBSPON (somatomedin B and thrombospondin type 1 domain containing)
- ZNF660-ZNF197 (ZNF660-ZNF197 readthrough)
- PAFAH1B1 (platelet activating factor acetylhydrolase 1b regulatory subunit 1)
- PTPRA (protein tyrosine phosphatase receptor type A)
- SLC5A2 (solute carrier family 5 member 2)
- CD248 (CD248 molecule)
- TCAIM (T cell activation inhibitor, mitochondrial)
- BMP2K (BMP2 inducible kinase)
- RBAK (RB associated KRAB zinc finger)
- RXFP1 (relaxin family peptide receptor 1)
- C1orf202 (chromosome 1 open reading frame 202)
- LCP1 (lymphocyte cytosolic protein 1)
- MGAM (maltase-glucoamylase)
- CDAN1 (codanin 1)
- CSRNP3 (cysteine and serine rich nuclear protein 3)
- RPP21 (ribonuclease P subunit p21)
- RSRC1 (arginine and serine rich coiled-coil 1)
- CRIP1 (cysteine rich protein 1)
- LOC124902694 (uncharacterized LOC124902694)
- ATG4A (autophagy related 4A cysteine peptidase)
- HCFC2 (host cell factor C2)
- NALF2 (NALCN channel auxiliary factor 2)
- IL17RB (interleukin 17 receptor B)
- COL18A1 (collagen type XVIII alpha 1 chain)
- KCNQ3 (potassium voltage-gated channel subfamily Q member 3)
- KCTD6 (potassium channel tetramerization domain containing 6)
- ZNF829 (zinc finger protein 829)
- C16orf89 (chromosome 16 open reading frame 89)
- ACO2 (aconitase 2)
- KCNS3 (potassium voltage-gated channel modifier subfamily S member 3)
- LAMTOR2 (late endosomal/lysosomal adaptor, MAPK and MTOR activator 2)
- SRRM4 (serine/arginine repetitive matrix 4)
- WHAMM (WASP homolog associated with actin, golgi membranes and microtubules)
- KLKB1 (kallikrein B1)
- GDE1 (glycerophosphodiester phosphodiesterase 1)
- SLC12A1 (solute carrier family 12 member 1)
- HSPA12B (heat shock protein family A (Hsp70) member 12B)
- NCK1 (NCK adaptor protein 1)
- RBP1 (retinol binding protein 1)
- ATP5ME (ATP synthase membrane subunit e)
- MRPL30 (mitochondrial ribosomal protein L30)
- TAF1B (TATA-box binding protein associated factor, RNA polymerase I subunit B)
- CDH13 (cadherin 13)
- TRIM62 (tripartite motif containing 62)
- RASSF6 (Ras association domain family member 6)
- TRIM68 (tripartite motif containing 68)
- RUBCNL (rubicon like autophagy enhancer)
- IL23A (interleukin 23 subunit alpha)
- AEBP1 (AE binding protein 1)
- LRRTM1 (leucine rich repeat transmembrane neuronal 1)
- BMP2 (bone morphogenetic protein 2)
- SS18L2 (SS18 like 2)
- NUTM1 (NUT midline carcinoma family member 1)
- HTR3E (5-hydroxytryptamine receptor 3E)
- ADGRG1 (adhesion G protein-coupled receptor G1)
- KIRREL3 (kirre like nephrin family adhesion molecule 3)
- ERVMER34-1 (endogenous retrovirus group MER34 member 1, envelope)
- ADGRA2 (adhesion G protein-coupled receptor A2)
- VPS53 (VPS53 subunit of GARP complex)
- FAR1 (fatty acyl-CoA reductase 1)
- ATP6AP1 (ATPase H+ transporting accessory protein 1)
- MRPL46 (mitochondrial ribosomal protein L46)
- SLC43A2 (solute carrier family 43 member 2)
- ARMC5 (armadillo repeat containing 5)
- ITFG2 (integrin alpha FG-GAP repeat containing 2)
- SYNDIG1 (synapse differentiation inducing 1)
- MARCHF9 (membrane associated ring-CH-type finger 9)
- PIGX (phosphatidylinositol glycan anchor biosynthesis class X)
- MTHFD1L (methylenetetrahydrofolate dehydrogenase (NADP+ dependent) 1 like)
- YWHAE (tyrosine 3-monooxygenase/tryptophan 5-monooxygenase activation protein epsilon)
- TANC1 (tetratricopeptide repeat, ankyrin repeat and coiled-coil containing 1)
- MAPDA (N6-Methyl-AMP deaminase)
- TRIM39 (tripartite motif containing 39)
- ANXA3 (annexin A3)
- GABBR1 (gamma-aminobutyric acid type B receptor subunit 1)
- METTL26 (methyltransferase like 26)
- SPG11 (SPG11 vesicle trafficking associated, spatacsin)
- ADAM23 (ADAM metallopeptidase domain 23)
- CSMD2 (CUB and Sushi multiple domains 2)
- DYRK1A (dual specificity tyrosine phosphorylation regulated kinase 1A)
- CEP57L1 (centrosomal protein 57 like 1)
- C7orf78 (chromosome 7 open reading frame 78)
- LMAN2L (lectin, mannose binding 2 like)
- FAM229B (family with sequence similarity 229 member B)
- HMG20A (high mobility group 20A)
- CBX2 (chromobox 2)
- EMC3 (ER membrane protein complex subunit 3)
- MAPK13 (mitogen-activated protein kinase 13)
